Etravirine
Homo sapiens, Enrichr library LINCS L1000 Chem Pert Consensus Sigs

Set type: genes differentially expressed after treatment with a drug or compound
Resource: https://maayanlab.cloud/sigcom-lincs/#/Download

Up-regulated or higher (243):
ABHD4, ACKR3, ACYP2, ADO, AGR2, AK4, AKR1B10, AKT3, ALAS2, ALDH3A1, ALDH5A1, ALDH6A1, AMACR, ANK2, ANKRD46, ANXA6, AOC1, AP1S2, APBB2, APLP2, AQP9, ARAP2, ATF3, B4GALT4, BAG2,
BTG1, CAPG, CCL20, CCL5, CCND1, CDC42EP3, CDH2, CDK14, CEACAM5, CEACAM6, CFI, CHL1, CHST2, CLCA1, CLGN, CMPK1, COPS7A, CREB3L1, CREB3L2, CST3, CTH, CTNNA2, CTSB, CXCL2, CXCL3,
CXCL5, CXCL8, CYBA, CYCS, CYP4F3, DDIT4, DEFA5, DIRAS3, DKK1, DKK3, DNAJC6, DYNC1I1, E2F2, EIF2S3, EIF5, EIF5A, ENC1, EPHB2, EPHX1, ERAP2, EYA2, F3, FABP1, FAM171A1, FBXL12,
FERMT1, FGF1, FKBP10, FZD6, G3BP1, GALC, GALNT1, GALNT12, GANAB, GATA2, GATM, GCLC, GFPT1, GGH, GLUL, GM2A, GNAI1, GNG11, GOLT1B, GPM6A, GPM6B, GPX2, GRB10, GREM1, GRIA2,
GSDME, GSTM3, GTPBP8, HACD1, HBB, HLTF, HMOX1, HOPX, HSPA2, ID1, IDH1, IFI44L, IFI6, IFITM1, IFT20, IGFBP4, IGFBP5, INSM1, JARID2, KCNJ16, KDM3A, KRT1, KRT10, KRT5, KRT6A,
KRT6B, KYNU, LAMC2, LAMP3, LBH, LEFTY1, LGALS1, LGR5, LIPG, LMO4, LY6D, LYN, MACROD1, MAGT1, MAPK13, MATN2, ME2, MFAP3L, MICAL2, MKNK2, MMP1, MMP12, MSRB2, MT1F, MT1G,
MT1H, MT1HL1, MT1M, MT1X, MXI1, MYB, NAB1, NAMPT, NCAM1, NDRG1, NEBL, NPC2, NPRL2, NQO1, NR3C1, OLFM4, PAQR3, PCDH17, PCDH9, PCK2, PCTP, PFKL, PGM3, PHGDH, PI3,
PID1, PLAT, PLOD2, PLTP, PMP2, PNMA1, POPDC3, PPP2R5C, PRAME, PRDX4, PROM1, PSAT1, PTCH1, PTPRD, PTX3, RAD23B, RARRES1, RBP1, RCN1, RELB, RGS20, RHOBTB3, RMND5A, RRAGD, S100A14,
S100A2, SAT1, SATB2, SERPINA1, SERPINB2, SERPINB3, SERPINB4, SERPINE2, SERPINI1, SFN, SLC26A2, SLC2A10, SLC39A8, SLC4A4, SLC7A11, SMARCA2, SNCA, SORD, SPATS2L, SQOR, STEAP1, TCIM, TGIF1, TGM2, TIMM9,
TMEM38B, TMEM45A, TPSAB1, TPSB2, TSC22D1, TSPAN4, TSPAN5, TSPAN7, TSPYL5, TXNIP, UCHL1, UFL1, VEGFA, VLDLR, WIF1, XK, ZEB2, ZNF24

Down-regulated or lower (248):
KAZN, GPRC5A, LUC7L, ZMYND8, OSBPL10, PXDN, POSTN, SLCO3A1, CYP21A2, MRPS2, KDM5D, THBS2, CCNL1, HSPA8, POLR3E, STAB1, LTB, PIP, PAXBP1, KLF6, DSTN, CGA, CD44, SLC1A1, AGTR1,
PANK2, MFAP5, BAZ1A, LY6E, MMP2, CHMP6, BLNK, CYP3A5, LIMA1, BCAR3, ISYNA1, CEMIP, PPL, SHMT1, CX3CR1, RASGRP3, CD79B, CHST1, PPRC1, SPINK2, KIF20A, KPNA2, JMJD6, CD22, ASPN,
AZGP1, LIMCH1, PCLAF, SMS, PYCARD, COLEC12, PTGER3, LMO3, TACSTD2, CLDN4, MCM10, TFAP2C, ADIPOQ, NAA16, COX7A1, DNM1L, CILP, GPRC5B, PLIN1, ARG2, HLA-DQB2, IL1R2, CCNG2, NCAPD3, CXCL9,
COL3A1, NXN, DMXL2, TMC6, SRGAP2, DDX47, POLR3K, TNF, FASN, TBC1D9, TIMP1, FARP1, DCLK1, TCF7L2, MYOF, RARRES2, MICALL2, IARS2, OXA1L, LRRC15, SELENOP, LTF, ST3GAL5, PLCXD1, CD40,
PLK2, TENT4A, C2CD2, PTGES, NVL, HOXB6, FZD2, ENOPH1, CTNS, CRIP1, MGRN1, ADIRF, DUSP2, DENND1B, GTSE1, SNRNP25, AEBP1, SNRPE, SC5D, TIMP3, TMT1A, PLEKHM1, STS, HOXB2, LUM,
CCNF, C1QBP, ORC1, CLU, ESPL1, RTN1, NME1, TYMS, RIPK4, SNRPG, FRZB, KRT7, YARS2, KMT2A, DHRS2, BRINP1, RRS1, RPL10, BTBD3, ENPP2, IGF1R, GAS1, GABRE, CCNB2, COBL,
HOOK2, FST, PLAAT3, CREB1, CRP, EVI2A, EXT1, CALD1, ALOX5, TMEM131L, CASP10, PPARG, DAB2, TACC3, GOLGA8A, ACAD8, TP53BP2, ALAS1, ADGRG2, PDE2A, CIAO3, CCDC86, HSPB8, FBN1, CYBC1,
FAM13A, CKS2, CENPF, ARNT2, CPB1, MXRA5, ZBTB35, FABP4, ZNF544, L1CAM, SCGB1D2, HSPH1, C2CD5, ADGRG6, VNN1, LPL, SERPING1, RTN2, FKBP4, ARHGDIB, NPY1R, EPHA2, NSFL1C, NFATC4, TNNI2,
RGS19, AKR7A2, NOP2, AMDHD2, MKNK1, SCGB2A2, VCAM1, MEST, TLR4, TOB1, PRKAR2B, NNMT, MICU2, SNX7, APEX1, RAN, TK1, CHI3L1, SCUBE2, EEF1A2, ASPM, IGFBP6, MRPS28, KLK5, TGFBR2,
DEGS1, NUSAP1, RHOB, ABCC5, FABP6, TMEM243, COL6A1, AURKB, ADGRF5, IGHMBP2, NOP56, FUT1, SPP1, SLC38A1, KRT18, P3H2, NID1, ADAM8, TIMM13, PCNA, DPP4, MTRR, USP10
